Gene set: carbamazepine-1683
Species: Homo sapiens
Database: Harmonizome dataset CMAP Signatures of Differentially Expressed Genes for Small Molecules
Set type: small molecule perturbation
Association: gene-small molecule associations by differential expression of gene following small molecule perturbation
Measurement: gene expression by microarray

Increased expression (100):
- FUT6 (fucosyltransferase 6)
- NCOA2 (nuclear receptor coactivator 2)
- GLB1L (galactosidase beta 1 like)
- DNMT3A (DNA methyltransferase 3 alpha)
- IL1B (interleukin 1 beta)
- DCTN1 (dynactin subunit 1)
- NCALD (neurocalcin delta)
- SMPDL3B (sphingomyelin phosphodiesterase acid like 3B)
- IFIT1 (interferon induced protein with tetratricopeptide repeats 1)
- F2RL2 (coagulation factor II thrombin receptor like 2)
- ZFYVE9 (zinc finger FYVE-type containing 9)
- TMEM212 (transmembrane protein 212)
- TNFRSF13B (TNF receptor superfamily member 13B)
- SPN (sialophorin)
- C11orf21 (chromosome 11 open reading frame 21)
- GRK2 (G protein-coupled receptor kinase 2)
- USP46 (ubiquitin specific peptidase 46)
- ACBD4 (acyl-CoA binding domain containing 4)
- LIME1 (Lck interacting transmembrane adaptor 1)
- PAIP2B (poly(A) binding protein interacting protein 2B)
- PPP2R5B (protein phosphatase 2 regulatory subunit B'beta)
- PLCB1 (phospholipase C beta 1)
- NF2 (NF2, moesin-ezrin-radixin like (MERLIN) tumor suppressor)
- PPP5C (protein phosphatase 5 catalytic subunit)
- ARL2BP (ARF like GTPase 2 binding protein)
- TAF1C (TATA-box binding protein associated factor, RNA polymerase I subunit C)
- SORBS3 (sorbin and SH3 domain containing 3)
- ADAM17 (ADAM metallopeptidase domain 17)
- ACADS (acyl-CoA dehydrogenase short chain)
- ARID3B (AT-rich interaction domain 3B)
- ZZEF1 (zinc finger ZZ-type and EF-hand domain containing 1)
- HEMK1 (HemK methyltransferase 1, mitochondrial release factors N(5)-glutamine)
- SRD5A3 (steroid 5 alpha-reductase 3)
- MAP1A (microtubule associated protein 1A)
- C1orf105 (chromosome 1 open reading frame 105)
- PDE10A (phosphodiesterase 10A)
- CIDEC (cell death inducing DFFA like effector c)
- ARHGDIA (Rho GDP dissociation inhibitor alpha)
- ARHGAP44 (Rho GTPase activating protein 44)
- HBS1L (HBS1 like translational GTPase)
- KCNS1 (potassium voltage-gated channel modifier subfamily S member 1)
- MYOZ1 (myozenin 1)
- PRKDC (protein kinase, DNA-activated, catalytic subunit)
- ITGB1 (integrin subunit beta 1)
- ITPR1 (inositol 1,4,5-trisphosphate receptor type 1)
- ENTPD1 (ectonucleoside triphosphate diphosphohydrolase 1)
- NEUROD1 (neuronal differentiation 1)
- ARHGEF2 (Rho/Rac guanine nucleotide exchange factor 2)
- SHFL (shiftless antiviral inhibitor of ribosomal frameshifting)
- PPP1R7 (protein phosphatase 1 regulatory subunit 7)
- KRT75 (keratin 75)
- INPP5B (inositol polyphosphate-5-phosphatase B)
- CSTF2T (cleavage stimulation factor subunit 2 tau variant)
- GAD1 (glutamate decarboxylase 1)
- CGREF1 (cell growth regulator with EF-hand domain 1)
- PPARD (peroxisome proliferator activated receptor delta)
- SULT1B1 (sulfotransferase family 1B member 1)
- PLCL2 (phospholipase C like 2)
- OAS1 (2'-5'-oligoadenylate synthetase 1)
- EEA1 (early endosome antigen 1)
- MINK1 (misshapen like kinase 1)
- CD70 (CD70 molecule)
- BRF2 (BRF2 general transcription factor IIIB subunit)
- TRPM2 (transient receptor potential cation channel subfamily M member 2)
- RPAP2 (RNA polymerase II associated protein 2)
- CHST7 (carbohydrate sulfotransferase 7)
- RETREG1 (reticulophagy regulator 1)
- GPSM3 (G protein signaling modulator 3)
- INO80D (INO80 complex subunit D)
- CCN1 (cellular communication network factor 1)
- FOXN3 (forkhead box N3)
- SCN10A (sodium voltage-gated channel alpha subunit 10)
- NR2F1 (nuclear receptor subfamily 2 group F member 1)
- MYL10 (myosin light chain 10)
- NFKBIB (NFKB inhibitor beta)
- PML (PML nuclear body scaffold)
- BGN (biglycan)
- HERC5 (HECT and RLD domain containing E3 ubiquitin protein ligase 5)
- CNGB3 (cyclic nucleotide gated channel subunit beta 3)
- PQBP1 (polyglutamine binding protein 1)
- PRB1 (proline rich protein BstNI subfamily 1)
- ETAA1 (ETAA1 activator of ATR kinase)
- LYPD1 (LY6/PLAUR domain containing 1)
- IFI6 (interferon alpha inducible protein 6)
- GSPT1 (G1 to S phase transition 1)
- LTBP4 (latent transforming growth factor beta binding protein 4)
- HFE (homeostatic iron regulator)
- SUGP1 (SURP and G-patch domain containing 1)
- MTA1 (metastasis associated 1)
- UBOX5 (U-box domain containing 5)
- IFITM1 (interferon induced transmembrane protein 1)
- ARSB (arylsulfatase B)
- ZNF419 (zinc finger protein 419)
- GSTM5 (glutathione S-transferase mu 5)
- KRT6B (keratin 6B)
- CDON (cell adhesion associated, oncogene regulated)
- PDGFB (platelet derived growth factor subunit B)
- ICAM1 (intercellular adhesion molecule 1)
- SLC13A4 (solute carrier family 13 member 4)
- OR1D2 (olfactory receptor family 1 subfamily D member 2)

Decreased expression (99):
- RBM42 (RNA binding motif protein 42)
- PLEKHM2 (pleckstrin homology and RUN domain containing M2)
- CCDC88C (coiled-coil and HOOK domain protein 88C)
- ATP7B (ATPase copper transporting beta)
- TESK2 (testis associated actin remodelling kinase 2)
- POLR2J2 (RNA polymerase II subunit J2)
- PTK6 (protein tyrosine kinase 6)
- PYGL (glycogen phosphorylase L)
- S100A4 (S100 calcium binding protein A4)
- PISD (phosphatidylserine decarboxylase)
- IMPA2 (inositol monophosphatase 2)
- ZNF778 (zinc finger protein 778)
- SARS2 (seryl-tRNA synthetase 2, mitochondrial)
- BAHD1 (bromo adjacent homology domain containing 1)
- PRICKLE3 (prickle planar cell polarity protein 3)
- MYL5 (myosin light chain 5)
- ARHGAP10 (Rho GTPase activating protein 10)
- TMEM254 (transmembrane protein 254)
- ZNF573 (zinc finger protein 573)
- TMPRSS3 (transmembrane serine protease 3)
- MICAL1 (microtubule associated monooxygenase, calponin and LIM domain containing 1)
- CDKL3 (cyclin dependent kinase like 3)
- SLC25A23 (solute carrier family 25 member 23)
- DHX35 (DEAH-box helicase 35)
- ANKS1A (ankyrin repeat and sterile alpha motif domain containing 1A)
- RFTN1 (raftlin, lipid raft linker 1)
- TULP4 (TUB like protein 4)
- MKNK2 (MAPK interacting serine/threonine kinase 2)
- CLUH (CLUH binding protein of NUMT mRNA)
- SREBF1 (sterol regulatory element binding transcription factor 1)
- ALOX12P2 (arachidonate 12-lipoxygenase pseudogene 2)
- ADGRE5 (adhesion G protein-coupled receptor E5)
- ENO2 (enolase 2)
- LAMB3 (laminin subunit beta 3)
- URGCP (upregulator of cell proliferation)
- TUBA4A (tubulin alpha 4a)
- ASTE1 (asteroid structure-specific endonuclease 1)
- RLIG1 (RNA 5'-phosphate and 3'-OH ligase 1)
- PIGL (phosphatidylinositol glycan anchor biosynthesis class L)
- CD81 (CD81 molecule)
- FJX1 (four-jointed box kinase 1)
- HMGB3P1 (high mobility group box 3 pseudogene 1)
- SOX12 (SRY-box transcription factor 12)
- CCDC47 (coiled-coil domain containing 47)
- MBOAT2 (membrane bound glycerophospholipid O-acyltransferase 2)
- SMCO4 (single-pass membrane protein with coiled-coil domains 4)
- ABHD14A (abhydrolase domain containing 14A)
- IRF2BP1 (interferon regulatory factor 2 binding protein 1)
- QTRT1 (queuine tRNA-ribosyltransferase catalytic subunit 1)
- PMP22 (peripheral myelin protein 22)
- WBP2 (WW domain binding protein 2)
- EYA2 (EYA transcriptional coactivator and phosphatase 2)
- DUSP5 (dual specificity phosphatase 5)
- PGP (phosphoglycolate phosphatase)
- ZNF552 (zinc finger protein 552)
- FBRS (fibrosin)
- TOM1 (target of myb1 membrane trafficking protein)
- ST3GAL5 (ST3 beta-galactoside alpha-2,3-sialyltransferase 5)
- LARS1 (leucyl-tRNA synthetase 1)
- MED22 (mediator complex subunit 22)
- PKN1 (protein kinase N1)
- MAPKBP1 (mitogen-activated protein kinase binding protein 1)
- MB (myoglobin)
- CBX7 (chromobox 7)
- MINDY3 (MINDY lysine 48 deubiquitinase 3)
- ZNF276 (zinc finger protein 276)
- HIRA (histone cell cycle regulator)
- TRIM25 (tripartite motif containing 25)
- HOXC13 (homeobox C13)
- PTPRU (protein tyrosine phosphatase receptor type U)
- ZBTB6 (zinc finger and BTB domain containing 6)
- C6orf47 (chromosome 6 open reading frame 47)
- CHKB (choline kinase beta)
- ZBTB25 (zinc finger and BTB domain containing 25)
- HGSNAT (heparan-alpha-glucosaminide N-acetyltransferase)
- C14orf132 (chromosome 14 open reading frame 132)
- DOCK1 (dedicator of cytokinesis 1)
- CCNJ (cyclin J)
- GNPDA1 (glucosamine-6-phosphate deaminase 1)
- RSAD1 (radical S-adenosyl methionine domain containing 1)
- TNKS2 (tankyrase 2)
- ARHGAP11A (Rho GTPase activating protein 11A)
- PRRG1 (proline rich and Gla domain 1)
- KIF3B (kinesin family member 3B)
- NLK (nemo like kinase)
- TMEM120B (transmembrane protein 120B)
- NIPSNAP2 (nipsnap homolog 2)
- TMUB2 (transmembrane and ubiquitin like domain containing 2)
- SMAD7 (SMAD family member 7)
- BMERB1 (bMERB domain containing 1)
- DGCR11 (DiGeorge syndrome critical region gene 11)
- DHRS7B (dehydrogenase/reductase 7B)
- LZTS3 (leucine zipper tumor suppressor family member 3)
- LAMA5 (laminin subunit alpha 5)
- RGP1 (RGP1 partner of RAB6A GEF complex)
- GMEB1 (glucocorticoid modulatory element binding protein 1)
- CHMP7 (charged multivesicular body protein 7)
- COMMD10 (COMM domain containing 10)
- C11orf68 (chromosome 11 open reading frame 68)
